Organism: Homo sapiens
Source: Harmonizome dataset LINCS L1000 CMAP CRISPR Knockout Consensus Signatures
Set type: gene perturbation
Association: gene-gene associations by differential expression of gene A following perturbation of gene B
Measurement: gene expression by L1000 assay

Increased expression (249):
MAGEA3 RGS5 ARMCX3 TRIB3 IGF2BP3 XIC MAGEA12 KCTD12 CXCL13 PIP4K2A MEIS2 KDM3A CLU UPK1B HEATR1 PTGER4 CCL19 CHKB TGFBR3 CXCL10 DUSP3 ENPP2 CD14 MAN2A1 CD163
STAB1 F13A1 ARMCX6 CAV2 PUDP CXCL9 LPP PALLD SVIL C1QA ANO1 ITPRID2 IL6ST CENPE TBL1X KLHL21 RHOBTB3 RUNX3 CD93 RIOX2 SHROOM2 DKK1 NACC2 EIF4G1 HNMT
HACD3 SUB1 PLA1A ZMAT3 HOXB7 DMD UBE2G2 GBP2 CCNB1 IRF8 ISG15 REEP1 FOXF1 SERPINB9 MOAP1 CAMK2N1 ZBTB35 TGM2 LMO2 PFKP GSTA1 GBP1 CAV1 C1QB FUCA1
F2RL1 CTSB PRKCB PNMA1 COL15A1 MXI1 LONP2 CYP26B1 CFD ABCG1 RPS6KA5 CCL2 CRIP1 VWF PDE8B CD63 RPIA MSX1 SRC NCOA3 CCDC86 RGS13 UBR7 ATP6V1A DVL3
PDE2A GSTM3 EPB41L4B PDP1 TIMP1 CCNF TNFRSF10B AKAP11 PLTP NFAT5 TMCC1 NTRK2 BANK1 GIMAP4 MS4A6A WASL RNPS1 NR2F2 KIF5B NFATC3 ABCA1 PFN2 BCHE PIP NRCAM
SNX1 AIM2 SELENOP CLIP1 C7 SASH1 ANKS1A CARMIL1 NIT1 CSF1R RXYLT1 MCAM GPX3 WDFY3 CRK MAOB ATP2A2 SELL SKAP2 DCBLD2 HSPB8 ARHGAP12 LGALS1 DPP8 GRB14
TFPI MAGEA4 EDNRB DDX21 HCK DNAJA3 DAPK1 PHACTR2 TACC1 RUFY3 ZC3HAV1 ADCY9 CORO1C C2CD2 RAMP3 BAALC WDR37 MT2A NHS WWC3 PIK3R4 SETBP1 TBC1D9B CCR1 ALDH7A1
SEC14L1 SGK1 ADGRL2 CXCR4 SPARCL1 SLC39A6 SAMD4A PJA2 LY75 EGR2 PURA MLXIP RPN2 IFI27 DST PLEKHA1 PBK TNC PAFAH1B1 ENTPD1 CDKN1A CCL13 MT1H TMED5 DAZAP2
STARD13 TSC22D2 SHTN1 ZNF185 FOXN3 EFHD2 CPE IGF1R ERBIN PLA2G2D SSX1 PCDH17 USP9X MYH11 SYCP2 ADAMDEC1 SYNM PGAM1 STK17A TSC2 CYB561 UGT2B15 RBBP7 NNT NELL1
IFI16 KAT6A ASAP1 TIAM1 KRT23 SOD1 SNX7 IFI44L ST13 UFL1 PDE3B COL4A5 HOXB6 MAP3K3 PITRM1 F2R PRAME SESN1 CBX1 PLEK KCTD5 TBC1D9 SDHB P2RY14

Decreased expression (250):
INHBA, PCNA, LTF, SFRP4, BAMBI, TUBB2A, LXN, THBS2, CHAC1, THBS1, BTF3P11, TUBB2B, POLR2D, CYP1B1, HES1, COL11A1, CEMIP, IGLL1, ID1, DNM1L, S100A9, INAVA, COMP, SCG5, PCK1,
PDZK1IP1, SERPINE2, CEP15, SDC1, ZIC1, GADD45B, BBOX1, NQO1, CFB, RCAN1, SINHCAF, FABP4, COL9A3, LCN2, CDH2, BGN, SNCA, PHGDH, AZU1, TXNDC9, PCSK1N, PRKCI, LOX, IGFBP6, AKR1C1,
HIRA, MMP7, CD38, CRABP1, CACNA2D2, PDIA3, RFC5, CXCL2, CEL, DPEP1, LCP1, GPC4, CENPU, DNAJB2, DHCR24, AKR1C3, CADM1, HBD, BEX1, NID2, H2AC6, COL9A2, GREM1, LRRC15, SFTPA2,
LGR5, DDR2, RPS4Y1, NOX4, COL2A1, PRTN3, TBC1D31, REXO2, AKR1C2, FKBP10, ASPN, CDC42EP3, ACAA2, PRG2, OLR1, CD320, CXCL8, HP, COL10A1, CD55, MDK, GARS1, TNFAIP6, IGFBP5, ASS1,
NEDD9, PRKAR2B, ZNF423, CXCL14, SIRT5, ORC4, DMTF1, ID3, CAB39, ELOVL1, DLX2, FGG, TAF15, BCAT1, PTPRD, CTSE, CXCL1, PLS3, MGAM, MLF1, BPHL, WIF1, ACE2, ADD2, EPCAM,
NFE2L2, NUAK1, DDIT4, ASNS, BIRC2, RAD23B, C1QTNF3, CGRRF1, DLK1, INPP4B, ACD, CD9, CHEK1, FN1, F3, TGFBI, WT1, KDM5D, RBM34, ECM2, COCH, CDH1, PCOLCE2, IFRD2, CHI3L1,
JARID2, SQOR, COLEC12, CLEC11A, TMEM230, PDPN, TFDP2, MTF2, KRT5, TP53I3, DNTT, EPYC, FABP5, SPARC, AEBP1, PGAP3, SQLE, LIN28A, AUTS2, GFOD3P, LTA4H, CHIC2, RHOBTB1, CRYM, DNAJC7,
AKAP12, IL1A, BMP2, ATF3, BHLHE41, TNFSF13B, PANK2, RAG1, CXCL3, ECM1, RBM7, HMGB3, LSM4, ZDHHC11, MSLN, BCL2A1, HTRA1, PCOLCE, PTK7, AOC1, KCNS3, PIM1, LYPD1, RGCC, CEP57,
INSM1, SLCO4C1, POLR2I, OGDHL, PDAP1, S100A8, NOL4, SV2A, EIF1AY, TAGLN, SMYD2, SLC48A1, SNHG32, COL5A2, SUPV3L1, ERP29, MAL, BCAT2, NEFH, SPP1, TM4SF1, SLC5A6, DKK3, SPOCK1, PSMC3IP,
PMEPA1, ATP11B, ISOC1, SLC4A4, PDGFRL, P3H2, NKX2-1, SALL2, STYXL1, PELI2, CASP10, CYP27B1, SLPI, UCHL1, L1TD1, CTSG, SEMA3C, NVL, OBSL1, SALL1, MMP14, FGF13, DHCR7, THYN1, PCSK5

Set: PLK4
polo-like kinase 4. This gene encodes a member of the polo family of serine/threonine protein kinases. The protein localizes to centrioles, complex microtubule-based structures found in centrosomes, and regulates centriole duplication during the cell cycle. Three alternatively spliced transcript variants that encode different protein isoforms have been found for this gene. [provided by RefSeq, Jun 2010] (NCBI Entrez Gene Database, 10733)
Link: https://ncbi.nlm.nih.gov/gene/10733
